Organism: Homo sapiens
Source: Enrichr library HDSigDB Human 2021
Set type: gene signatures collected for Huntington's disease research
Resource: https://www.hdinhd.org/

Genes (216):
ABHD3, ADA, ADAMTS8, AIRE, ANGPT1, APOB, ARF5, ARHGEF16, ASPH, ATP5F1B, ATP6V1C1, ATRX, BDKRB2, BMPER, CABYR, CACNA1G, CACNB3, CCDC117, CCDC184, CCL21, CDC42SE2, CDH23, CDK16, CDKL3, CEP192,
CFAP53, CFD, CIDEA, CLCN4, CLK1, CLK4, CNN2, CNR1, COMMD10, CREB3L3, CRISP1, CRISP2, CRISP3, CSN3, CXXC1, CYP21A1P, CYP21A2, CYTH1, DAB2, DDX39B, DENND6B, DERL1, DIAPH2, DNAJC8, DTNA,
DTYMK, EDEM1, EED, EIF1AX, EIF1AY, ENTPD6, ENTR1, EPC1, ETV1, FAHD1, FAM133A, FAM133B, FAM161B, FAM227A, FBXO38, FCRL3, FCRL5, FECH, FKBP1B, FOXA1, FZD1, GABARAPL2, GDF1, GJB6, GLG1,
GMCL1, GMCL2, GPX4, H2AZ2, HAUS1, HSD17B1, IFI27, IFI27L1, IFI27L2, IFNA1, IFNA10, IFNA13, IFNA14, IFNA16, IFNA17, IFNA2, IFNA21, IFNA4, IFNA5, IFNA6, IFNA7, IFNA8, ISLR2, ITGA5, JRK,
KCTD20, KIF15, KIF1B, LMNTD2, LOX, LRRIQ1, LUM, MAN2C1, MAP2K6, MARCHF6, MAX, MCM9, MCOLN1, MGAT4C, MRPL4, MRPS18C, MS4A8, MSL1, MTBP, MTDH, MYO5B, MYOT, NCOA4, NEURL3, NFIB,
NKRF, NME7, NMT2, NOD1, NOXO1, NPRL3, NTN4, NXF2, NXF2B, NXNL1, OLFM1, OPALIN, OR2A25, OR4A5, OR4A8, OR6C3, OR8U1, OR8U9, PAK5, PCDHA10, PCDHA11, PCNT, PDGFB, PHACTR1, PIEZO2,
PIN4, PKDCC, PLN, PLPP5, POLI, PPARGC1B, PRRC1, PSMA6, RAB11FIP2, RAB18, RAI1, RBX1, RDH16, RGMA, RGS10, RNF125, RPL27A, RPS6KA2, RPTN, RRP1, RSPO3, RUNDC1, SAMM50, SAP18, SAXO6,
SCML2, SDHA, SHC1, SIVA1, SLC17A8, SLC25A30, SLC27A2, SLC38A4, SLC66A3, SLC7A4, SNRPD1, SPTBN1, SRP19, SVIL, TBX6, TEX19, TFPI, THSD7B, TMEM45A, TMEM50B, TPGS2, TRAM1, TRAPPC6B, TRIB1, TSC22D2,
TSPOAP1, TUBGCP3, USE1, USP5, VDAC2, WARS1, WDR13, WDR35, WDR45B, WTAP, ZFYVE1, ZMYND19, ZNF276, ZRSR2, ZRSR2P1, ZWILCH

Gene set: Htt Up-Regulated Genes In Mouse MEFs GSE11139
Study: GSE11139
